# LJP007 HEPG2 24H-NVP-BGT226-3.33

Organism: Homo sapiens
Source: Enrichr library LINCS L1000 Chem Pert
Set type: genes differentially expressed after treatment with a drug or compound
Resource: https://clue.io/

Up-regulated or higher (91):
- ADH1B (alcohol dehydrogenase 1B (class I), beta polypeptide)
- ADIPOQ (adiponectin, C1Q and collagen domain containing)
- AHNAK (AHNAK nucleoprotein)
- AIM2 (absent in melanoma 2)
- AKAP12 (A-kinase anchoring protein 12)
- ANXA10 (annexin A10)
- APOBEC3B (apolipoprotein B mRNA editing enzyme catalytic subunit 3B)
- APOBEC3G (apolipoprotein B mRNA editing enzyme catalytic subunit 3G)
- BHLHE41 (basic helix-loop-helix family member e41)
- BIRC3 (baculoviral IAP repeat containing 3)
- CAPN2 (calpain 2)
- CCL5 (C-C motif chemokine ligand 5)
- CCR2 (C-C motif chemokine receptor 2)
- CD36 (CD36 molecule (CD36 blood group))
- CD86 (CD86 molecule)
- CHI3L1 (chitinase 3 like 1)
- CLIP1 (CAP-Gly domain containing linker protein 1)
- CSGALNACT1 (chondroitin sulfate N-acetylgalactosaminyltransferase 1)
- CTSS (cathepsin S)
- CXCL8 (C-X-C motif chemokine ligand 8)
- CYBB (cytochrome b-245 beta chain)
- DRC9 (dynein regulatory complex subunit 9)
- DUSP2 (dual specificity phosphatase 2)
- EGFL6 (EGF like domain multiple 6)
- ENO2 (enolase 2)
- FAS (Fas cell surface death receptor)
- FOSL1 (FOS like 1, AP-1 transcription factor subunit)
- G0S2 (G0/G1 switch 2)
- GFPT2 (glutamine--fructose-6-phosphate transaminase 2)
- GPATCH8 (G-patch domain containing 8)
- GPR183 (G protein-coupled receptor 183)
- GPR65 (G protein-coupled receptor 65)
- HMOX1 (heme oxygenase 1)
- HSPA1A (heat shock protein family A (Hsp70) member 1A)
- ID4 (inhibitor of DNA binding 4)
- IFI16 (interferon gamma inducible protein 16)
- IFIT1 (interferon induced protein with tetratricopeptide repeats 1)
- IL2RB (interleukin 2 receptor subunit beta)
- IL6 (interleukin 6)
- IL6R (interleukin 6 receptor)
- IRS2 (insulin receptor substrate 2)
- ITGBL1 (integrin subunit beta like 1)
- KLF4 (KLF transcription factor 4)
- KLF9 (KLF transcription factor 9)
- KYNU (kynureninase)
- LAP3 (leucine aminopeptidase 3)
- LCP2 (lymphocyte cytosolic protein 2)
- LTF (lactotransferrin)
- LY75 (lymphocyte antigen 75)
- MAFB (MAF bZIP transcription factor B)
- MDFIC (MyoD family inhibitor domain containing)
- MNDA (myeloid cell nuclear differentiation antigen)
- MT2A (metallothionein 2A)
- NAMPT (nicotinamide phosphoribosyltransferase)
- NIBAN1 (niban apoptosis regulator 1)
- NR3C1 (nuclear receptor subfamily 3 group C member 1)
- NR4A2 (nuclear receptor subfamily 4 group A member 2)
- NTS (neurotensin)
- OAS1 (2'-5'-oligoadenylate synthetase 1)
- OAS2 (2'-5'-oligoadenylate synthetase 2)
- OXTR (oxytocin receptor)
- PER1 (period circadian regulator 1)
- POSTN (periostin)
- PTX3 (pentraxin 3)
- RCAN1 (regulator of calcineurin 1)
- RGS2 (regulator of G protein signaling 2)
- RHOB (ras homolog family member B)
- RUNX3 (RUNX family transcription factor 3)
- SAMHD1 (SAM and HD domain containing deoxynucleoside triphosphate triphosphohydrolase 1)
- SCD5 (stearoyl-CoA desaturase 5)
- SERTAD2 (SERTA domain containing 2)
- SNAI2 (snail family transcriptional repressor 2)
- SOX9 (SRY-box transcription factor 9)
- SPEN (spen family transcriptional repressor)
- STC1 (stanniocalcin 1)
- SYNGR3 (synaptogyrin 3)
- TDO2 (tryptophan 2,3-dioxygenase)
- TFAP2B (transcription factor AP-2 beta)
- TICAM1 (TIR domain containing adaptor molecule 1)
- TMPRSS3 (transmembrane serine protease 3)
- TNC (tenascin C)
- TNFAIP2 (TNF alpha induced protein 2)
- TNFAIP6 (TNF alpha induced protein 6)
- TNFSF10 (TNF superfamily member 10)
- TRAK2 (trafficking kinesin protein 2)
- UBE2E3 (ubiquitin conjugating enzyme E2 E3)
- UCHL1 (ubiquitin C-terminal hydrolase L1)
- VCAN (versican)
- XAF1 (XIAP associated factor 1)
- ZEB2 (zinc finger E-box binding homeobox 2)
- ZFAND5 (zinc finger AN1-type containing 5)

Down-regulated or lower (65):
- PLEKHM1 (pleckstrin homology and RUN domain containing M1)
- HMGA2 (high mobility group AT-hook 2)
- PALLD (palladin, cytoskeletal associated protein)
- IFITM3 (interferon induced transmembrane protein 3)
- IGLL1 (immunoglobulin lambda like polypeptide 1)
- EFNA1 (ephrin A1)
- SCD (stearoyl-CoA desaturase)
- VAMP8 (vesicle associated membrane protein 8)
- SELENOP (selenoprotein P)
- AKAP1 (A-kinase anchoring protein 1)
- SERPINF1 (serpin family F member 1)
- GDF15 (growth differentiation factor 15)
- SNCA (synuclein alpha)
- KHDRBS3 (KH RNA binding domain containing, signal transduction associated 3)
- EBP (EBP cholestenol delta-isomerase)
- BID (BH3 interacting domain death agonist)
- MAN1A1 (mannosidase alpha class 1A member 1)
- GLS (glutaminase)
- IFITM2 (interferon induced transmembrane protein 2)
- CD24 (CD24 molecule)
- AKR7A2 (aldo-keto reductase family 7 member A2)
- FLRT3 (fibronectin leucine rich transmembrane protein 3)
- C1QB (complement C1q B chain)
- STK26 (serine/threonine kinase 26)
- PPIB (peptidylprolyl isomerase B)
- POLR2I (RNA polymerase II subunit I)
- ACD (ACD shelterin complex subunit and telomerase recruitment factor)
- TIMM17B (translocase of inner mitochondrial membrane 17B)
- COMT (catechol-O-methyltransferase)
- HSPD1 (heat shock protein family D (Hsp60) member 1)
- INPP5A (inositol polyphosphate-5-phosphatase A)
- S100A14 (S100 calcium binding protein A14)
- NUPR1 (nuclear protein 1, transcriptional regulator)
- TSPAN13 (tetraspanin 13)
- CDC20 (cell division cycle 20)
- NBL1 (NBL1, DAN family BMP antagonist)
- PCNA (proliferating cell nuclear antigen)
- EPHA3 (EPH receptor A3)
- CIAO3 (cytosolic iron-sulfur assembly component 3)
- ADA (adenosine deaminase)
- FERMT1 (FERM domain containing kindlin 1)
- HOPX (HOP homeobox)
- DLK1 (delta like non-canonical Notch ligand 1)
- TRMT112 (tRNA methyltransferase activator subunit 11-2)
- QPRT (quinolinate phosphoribosyltransferase)
- LPCAT1 (lysophosphatidylcholine acyltransferase 1)
- EIF5A (eukaryotic translation initiation factor 5A)
- TIMP3 (TIMP metallopeptidase inhibitor 3)
- CD320 (CD320 molecule)
- COL4A6 (collagen type IV alpha 6 chain)
- NME1 (NME/NM23 nucleoside diphosphate kinase 1)
- PEG3 (paternally expressed 3)
- AFP (alpha fetoprotein)
- IGLL3P (immunoglobulin lambda like polypeptide 3, pseudogene)
- XBP1 (X-box binding protein 1)
- ASNS (asparagine synthetase (glutamine-hydrolyzing))
- PYCR1 (pyrroline-5-carboxylate reductase 1)
- S100P (S100 calcium binding protein P)
- CCND2 (cyclin D2)
- GPNMB (glycoprotein nmb)
- APOH (apolipoprotein H)
- MREG (melanoregulin)
- SPP1 (secreted phosphoprotein 1)
- HTRA1 (HtrA serine peptidase 1)
- DPT (dermatopontin)
